Gene list: Acquire Advantage Identified Familial GSE148051 1
Species: Mus musculus
Database: Enrichr library RNAseq Automatic GEO Signatures Mouse
Study: GSE148051
Set type: genes differentially expressed between conditions of a GEO RNA-seq study

Up-regulated or higher (250):
Runx1, Cplx2, Tpsb2, Cst7, Gask1a, Zfp40, Gas2l3, Amotl1, Luc7l, Igf2bp3, Ccp110, Klrc1, Cdc42ep4, Dnajc21, Magi1, Gm8774, Mmd, Klrb1c, Zeb2, Inpp5d, Ttpal, Gzma, Hspd1, Wdr76, Klrk1,
Sypl1, Pvrig, Trim12a, Heyl, 1700066M21Rik, Prc1, Il10ra, Gclc, Tpm4, Sstr2, Rnase10, Aldh1b1, Smarca4, Mcpt4, Dcaf1, Ankfy1, Bcat1, 2900026A02Rik, Xpo4, Mrgprb2, Vpreb1b, Mapk1, Kcnk7, Vcp-rs, Rag2,
Klra7, Pde3b, P2rx3, Klra3, Gm17383, Gm15725, Tanc1, Dnaja1, Fer, Eps8, Ifi213, Chek2, Xcl1, Ahsa2, Setdb1, Cep164, Mbd4, Gad2, Mpzl2, Galnt3, Zfp871, Utrn, Ndc1, Phactr3, Gm14150,
Tmem131l, Pik3ap1, Edaradd, Mob1a, Lin9, Gm3222, Sec24b, Cd160, Slit1, Akna, Gch1, 1700030K09Rik, Mtcp1, Bmal1, Cpne7, Dab2ip, Kif18a, Elovl5, Mlxip, Slc10a7, Slc44a3, Hspa8, Tespa1, Gimap3, Rgl1,
Gm20696, Rnase12, Zdhhc13, Gpr68, Kif11, Rfwd3, Ifi206, Sh2d1a, Gm3604, Wars2, Ankle1, Klrb1f, Trdv4, Bora, Pif1, Fam53b, Il12a, Mob4, Ets1, Klrg1, BC094916, Tmx3, Gm13002, Mis18bp1, Gm14125,
Eomes, Fam43a, Cd36, Tjp1, Adgrf1, Klre1, Chordc1, Gm15459, Cotl1, Zfp866, Ms4a4b, Pcdh9, Lpxn, Klri2, Klrc3, Washc4, Slc12a3, Banp, Gm5069, Myb, Gfra1, Phf19, Smtnl2, Ccr2, Tpp2,
Rad54b, Tubgcp4, Ect2, Tbc1d31, Nrg3, Haus6, Plxdc1, Ms4a4c, Rnf38, Gm8369, Dck, Cse1l, Sbno1, Ddc, Gm44629, Zfp664, Vangl2, Bub1, Bmp7, Dgcr8, Uimc1, Btg1, Cpm, Il2rb, Rflnb,
Lypla1, Ints8, Rbp2, Rexo4, Ncr1, Kbtbd2, Zfp160, Sorcs2, Wfdc9, Sgk1, Bnip2, Abi1, Gen1, Pds5b, 1700025G04Rik, Fasl, Klra14-ps, Hspa4l, Tbx21, Fhip2b, Stag2, Zfp322a, Klra8, Otub2, Cav2,
Ifi209, Cnot6, Gm12057, Kif18b, Pik3cd, Rttn, Clic6, Anln, H2ac7, Zxda, Klra13-ps, Amd-ps3, Tnfrsf19, Rrm2b, Klrd1, Rcsd1, Prf1, H2ac11, Camk2d, Plekha2, Pank4, Ccl5, Klra9, Esco2, Clec16a,
Klrb1a, Klra1, Ubash3a, Pde3a, Ttk, Nlrp1a, Vegfa, Gimap4, Fancm, Mei4, Tnfsf8, Hsph1, Bub1b, Gprin3, Nck1, Lrr1, Adamts7, Kif20b, Tfrc, Zfp808, Ankrd33b, Uevld, Enpep, Sytl3, Zfp459

Down-regulated or lower (250):
1810062G17Rik, 9030619P08Rik, 9430069I07Rik, Abhd6, Aldh3b1, Ankrd55, Atosa, Atp6-ps, Atp6v0a1, Atp9a, Atraid, Basp1, Bbln, Bbs9, Bcar3, Bcl2l15, Bend5, Bmp6, C1qtnf4, Ca3, Cacna1s, Cblc, Cbr1, Ccdc17, Ccpg1,
Cd200, Cd28, Cd40, Cd52, Cd68, Cd74, Cd83, Cdh23, Cfap20dc, Chac1, Chid1, Chst1, Cib2, Cirbp, Cldn7, Clptm1l, Cnpy2, Cpeb3, Crb3, Creld2, Cspg5, Cst6, Cstad, Ctla4, Ctss,
Cybb, D6Ertd527e, Ddrgk1, Derl3, Dipk1b, Dkkl1, Dnajc3, Dock3, Dusp14, Eaf2, Edem1, Edem2, Ell2, Eml6, Endou, Enpp1, Entpd1, Epcam, Ergic1, Erich3, Evi2a, F2rl1, Faah, Fam162b, Fam187b,
Fam20c, Fam241b, Fcmr, Fcrla, Fgf21, Filip1, Fkbp11, Fkbp2, Fos, Fut1, Fxyd1, Gabra4, Garin3, Ggh, Gm10039, Gm11830, Gm3636, Gm43058, Gm8818, Gpm6a, Gpr18, Gpr55, Grn, H13, H2ac18,
Hepacam2, Hsd11b1, Htatip2, Ift20, Igfals, Ighj1, Ighm, Ighv1-15, Ighv1-18, Ighv1-55, Ighv10-3, Ighv11-2, Ighv14-1, Ighv5-16, Ighv7-3, Ighv9-3, Igkc, Igkj1, Igkj2, Igkj4, Igkj5, Igkv1-135, Igkv12-44, Igkv14-126, Igkv17-127,
Igkv4-60, Igkv5-39, Igkv5-43, Igkv8-24, Iglc4, Iglv3, Ikzf3, Il10, Il13ra1, Isg20, Isoc2b, Jchain, Jun, Kbtbd12, Kcnn4, Kctd1, Kdf1, Krt222, Larp1b, Lax1, Lipc, Lrrn3, Ly6c2, Ly6d, Ly6i,
Ly96, Madcam1, Maff, Matn2, Mcoln2, Mef2b, Mst1r, Mxra8, Nacc2, Naglu, Nmur1, Nox1, Nrg2, Nrp1, Nudt22, Ogfod3, Oosp1, Oosp2, Or51ai2, Pafah1b3, Pdia4, Pecr, Pgam2, Pigz, Pkd2l2,
Plpp5, Pls1, Pmaip1, Pon3, Pou2af2, Pou2af3, Ppp1r1b, Prg2, Prr5, Prrc1, Prxl2b, Ptges, Pycr1, Qpctl, Rab30, Rab3b, Rab3d, Rab40b, Rabac1, Rapgef3, Rasgrp3, Rexo2, Rnase6, Rnf208, Ryr1,
Sbspon, Sdc1, Sec11c, Sel1l, Selenom, Selenos, Serpinb7, Sfn, Sil1, Slamf9, Slc39a4, Slc3a2, Slc44a1, Slc46a3, Slpi, Spcs1, Spint2, Spns3, Sspo, Ssr4, St14, St8sia6, Stab2, Stoml1, Tacstd2,
Tent5c, Tg, Tmem150a, Tmem154, Tmem248, Tmem38b, Tnfrsf13b, Tnfrsf17, Tom1, Trib1, Trim7, Trp53inp1, Tspan15, Tspyl4, Tuba3b, Tubg2, Txndc11, Txndc5, Ubr3, Wipi1, Wnt10a, Xbp1, Xkrx, Yipf2, Zscan10
